Set: CPC005 PC3 6H-hymecromone-10.0
Species: Homo sapiens
Database: Enrichr library LINCS L1000 Chem Pert
Set type: genes differentially expressed after treatment with a drug or compound
Resource: https://clue.io/

Up-regulated or higher (22):
ASGR2 ABCC3 GPER1 DIMT1 ATP2B2 RALBP1 KLK8 LINC00312 SNHG20 IL17RC AHR CARTPT FERMT2 DAG1 KIAA0319L CD320 TADA3 DUSP7 APOC4 CD164 PLEKHH3 BRCA2

Down-regulated or lower (59):
IFI44L SGF29 KCNQ2 DAXX CLCNKB ALG12 REEP4 RAI14 DLEC1 AURKA CNMD CSNK2A1 DRAM1 KLHL26 GATA3 ADAMTS9 MBNL1 NPEPL1 RPA1 CEP135 CAPRIN1 PPP1R14B GAPDH BMP15 NFE2L2
CAST AGXT AP3S2 ZNF132 AFF1 ATP6V0E1 HUS1 POU5F1P4 CNOT8 XK NRIP3 DR1 ATP2A3 BBIP1 ARHGAP25 CASK RREB1 DMWD CNTLN CD7 CLEC11A QTMAN FBXW4P1 ITGA5 APOE
ATXN10 INPP1 CHAC1 HUNK ABHD5 KDM4B AAGAB TRIB1 USP6NL
